Ethyl-Alcohol
Homo sapiens, Enrichr library LINCS L1000 Chem Pert Consensus Sigs

Set type: genes differentially expressed after treatment with a drug or compound
Resource: https://maayanlab.cloud/sigcom-lincs/#/Download

Up-regulated or higher (244):
A2M, AADAC, ABCC3, ABCC5, ACADVL, ACSL1, ADGRG2, ADH1B, AGTR1, AKT1, ALDH5A1, ALOX5, AMIGO2, AOC3, APPL2, AQP3, ARAP2, AREG, ARID1A, ASPM, ATAD2, BIRC3, BPHL, C3, CADM1,
CALML5, CASP7, CAST, CD209, CD44, CD58, CD82, CD9, CDK2AP1, CDT1, CEACAM5, CHD8, CHI3L2, CHL1, CHST2, CLEC10A, CLEC4A, CLIC5, COCH, COPS7A, CRH, CRIP2, CTSH, CXCL1, CXCL2,
CXCL3, CYBRD1, CYP1B1, CYP4B1, DAPK1, DAXX, DEGS1, DENND1B, DEPP1, DES, DHCR24, DHRS11, DIRAS3, DPYSL3, DRC9, DTL, DTX4, ECT2, EIF4G1, EIF5, ENO2, EPS8, EREG, ERMP1, F13A1,
FABP4, FABP5, FCGR2B, FCGR2C, FDPS, FGFR2, FGFR3, FIS1, FKBP11, FKBP4, FKBP5, FLG, FOXO1, FXYD3, GABRE, GALNT3, GAREM1, GDE1, GDF15, GLRX2, GLUL, GPER1, GPI, GPRC5A, GRB7,
GREB1, GSDME, GSTT2, HMGCS2, HSD11B1, HSD17B6, HSPA4, IARS2, IGFBP5, IKZF1, IL33, INHBB, IPO13, ISOC1, ITGA6, ITGB4, IVNS1ABP, JAG1, KAZN, KCNN4, KCTD12, KIF14, KIF18A, KIF20A, KIF23,
KLK10, KLK11, KLK6, KRT23, LAMP3, LGALS3, LMO2, LRIG1, LYPD1, MCAM, MCUB, MIPEP, MKI67, MMD, MMP12, MRPS16, MS4A1, MSMB, MT1M, MYH11, MYRF, NCKAP1, NEK2, NEK7, NNMT,
NPAS2, NPY, NPY1R, NRN1, NTS, NUP62CL, OAS3, OPN3, OSBPL3, P4HB, P4HTM, PALMD, PCNA, PDLIM5, PDZK1IP1, PEA15, PIEZO1, PIK3C2B, PIK3CA, PLA2G2A, PLA2G5, PLAAT3, PLCL1, PLP2, POLR2H,
POU2AF1, PPARG, PPOX, PRKCA, PRP4K, PSCA, PSMD3, PSPC1, PTGER3, PTPRF, PTX3, PXN, RAB21, RAMP1, RBM34, REXO2, RHOH, RNASE1, RRS1, S100A10, SAT1, SCD, SCYL3, SEC14L1, SEMA3C,
SERPING1, SLC1A1, SLC26A2, SLC30A1, SLC31A2, SMC1A, SNX13, SORBS1, SPINK1, SPP1, SPTBN1, ST6GAL1, STAB1, STEAP3, STX4, SUCLG2, TAGLN2, TAL1, TBC1D4, TFRC, TGFBI, TGM2, THEM6, TM7SF2, TM9SF3,
TMEM158, TMPRSS2, TMX4, TNFSF10, TNS1, TPM2, TRIB2, TRIM29, TSPAN8, TUBB2A, UAP1, USP7, WT1, YBX3, ZBTB16, ZFP36L1, ZNF217, ZNF551, ZNF586

Down-regulated or lower (245):
ABAT, ABCA3, ABCB1, ABHD17A, ACKR3, ADAMTS1, ADCY9, ADD3, ADGRG6, ADGRL2, ADH5, AHCY, AKR1C3, ALPK3, ANK3, ANXA4, ANXA6, AP1M2, APBB2, APOBEC3A, ARMCX1, ARMCX2, ASCL1, ASNS, ASPN,
ATP2A3, ATP9A, AZU1, BABAM2, BDH2, BEX4, BHMT2, BMP5, BPI, BSG, BST2, CA11, CACNA2D2, CAMP, CAP1, CASP1, CASP4, CBS, CCL5, CD200, CD248, CDA, CDC20, CDC42, CDC42SE1,
CEACAM8, CEP57, CEP70, CGA, CHAC1, COL16A1, COL4A3, COL4A5, COL9A2, COMMD8, CPE, CPNE1, CREM, CSNK1E, CTH, CTSG, CTSK, CX3CR1, CXCL12, CXCL9, DACH1, DACT1, DCTN6, DCX, DDIT3,
DDIT4, DEFA4, DLD, DNAJC12, DSG2, DUSP2, ECM1, EDNRA, ELANE, ELN, ERAP2, ERBB4, ESM1, ESR1, FBN2, FBXO2, FRZB, FTO, FUT1, GATA2, GLA, GLT8D2, GNG11, GOLGA8H, GPM6B,
GPN1, GSTM2, GSTM3, GULP1, GYPC, GZMA, GZMK, HDAC9, HMGN3, HMOX1, HSD17B11, IFIT1, IFITM1, IFITM2, IFITM3, IGFBP6, IKBKE, IRAK3, IRX5, ISL1, ITM2A, KCNJ16, KIF1A, KLF9, KRT18,
KRT19, LRP2, LRRC49, LTA4H, LTBP1, MAGEA1, MAGEA12, MAGEA3, MAGEA4, MAGEA6, MAMLD1, MAP2K6, MAP7, METRN, MFAP2, MFAP4, MGAM, MGP, MMP9, MN1, MNAT1, MXRA5, MXRA8, MYL6B, MYOF,
NAP1L2, NID2, NIT2, NKX2-1, NOTCH2NLA, NPR3, NQO1, NR0B1, NR2F1, NR3C1, NR4A1, NR4A2, NRCAM, NREP, NYNRIN, ODC1, OLFML3, PAGE4, PAK1, PAPSS2, PCOLCE, PDE1A, PDZK1, PER3, PGF,
PHF20, PIGK, PITPNC1, PLAC8, PLEKHM1, PMM2, PNMA8A, POPDC3, POSTN, PPP2R5E, PRDX2, PRKACB, PTHLH, PTPRC, PTPRD, PTPRN2, PXDN, RAP1GAP2, RBBP8, RBP1, RBPMS, RCAN2, RCN2, RGS3, ROBO1,
RPS27L, RRBP1, RUNX1T1, SCG5, SEL1L3, SERPINA6, SERPINB1, SERPINB2, SIX1, SKAP2, SLC38A1, SMPDL3A, SMYD3, SPART, SQSTM1, STC1, STC2, STIMATE, STK10, SUPT3H, TBX3, TENT5A, TERF1, TFPI, TFPI2,
TGFB3, THBS2, TIMP3, TMEM14A, TMEM168, TMEM47, TNFRSF10B, TOB1, TOX, TPBG, TRIB3, TSPAN3, TSPYL4, VNN1, WFDC2, WIPF1, ZBTB20, ZMYM4, ZNF423, ZSCAN18
